# LJP006 SKBR3 24H-saracatinib-10

Organism: Homo sapiens
Source: Enrichr library LINCS L1000 Chem Pert
Set type: genes differentially expressed after treatment with a drug or compound
Resource: https://clue.io/

Up-regulated or higher (70):
- AGR2 (anterior gradient 2, protein disulphide isomerase family member)
- ALDOC (aldolase, fructose-bisphosphate C)
- APOD (apolipoprotein D)
- ARL4A (ARF like GTPase 4A)
- BPIFA1 (BPI fold containing family A member 1)
- BZW2 (basic leucine zipper and W2 domains 2)
- C14orf132 (chromosome 14 open reading frame 132)
- CAPN1 (calpain 1)
- CD55 (CD55 molecule (Cromer blood group))
- CDKN1C (cyclin dependent kinase inhibitor 1C)
- CEACAM5 (CEA cell adhesion molecule 5)
- CEACAM6 (CEA cell adhesion molecule 6)
- CFB (complement factor B)
- CFD (complement factor D)
- CORO1B (coronin 1B)
- CPD (carboxypeptidase D)
- DEPTOR (DEP domain containing MTOR interacting protein)
- DNAJC12 (DnaJ heat shock protein family (Hsp40) member C12)
- DPT (dermatopontin)
- EEF1A2 (eukaryotic translation elongation factor 1 alpha 2)
- ELAPOR1 (endosome-lysosome associated apoptosis and autophagy regulator 1)
- FCGBP (Fc gamma binding protein)
- FDPS (farnesyl diphosphate synthase)
- FEZ2 (fasciculation and elongation protein zeta 2)
- FXYD3 (FXYD domain containing ion transport regulator 3)
- GAA (alpha glucosidase)
- GALNT12 (polypeptide N-acetylgalactosaminyltransferase 12)
- GALNT6 (polypeptide N-acetylgalactosaminyltransferase 6)
- GOLGA4 (golgin A4)
- GRN (granulin precursor)
- HADHA (hydroxyacyl-CoA dehydrogenase trifunctional multienzyme complex subunit alpha)
- HES1 (hes family bHLH transcription factor 1)
- HMGCS1 (3-hydroxy-3-methylglutaryl-CoA synthase 1)
- IFITM1 (interferon induced transmembrane protein 1)
- IFITM2 (interferon induced transmembrane protein 2)
- KAT6B (lysine acetyltransferase 6B)
- KCNMA1 (potassium calcium-activated channel subfamily M alpha 1)
- LDLR (low density lipoprotein receptor)
- LGALS8 (galectin 8)
- MAGEA3 (MAGE family member A3)
- MEIS1 (Meis homeobox 1)
- MTUS1 (microtubule associated scaffold protein 1)
- MUC5B (mucin 5B, oligomeric mucus/gel-forming)
- MVP (major vault protein)
- MXRA5 (matrix remodeling associated 5)
- NNMT (nicotinamide N-methyltransferase)
- NUCB2 (nucleobindin 2)
- PAPSS2 (3'-phosphoadenosine 5'-phosphosulfate synthase 2)
- PDCD4 (programmed cell death 4)
- PLAAT3 (phospholipase A and acyltransferase 3)
- PLCB4 (phospholipase C beta 4)
- QPRT (quinolinate phosphoribosyltransferase)
- RRAGD (Ras related GTP binding D)
- S100P (S100 calcium binding protein P)
- SCD (stearoyl-CoA desaturase)
- SCGB1D2 (secretoglobin family 1D member 2)
- SCGB2A1 (secretoglobin family 2A member 1)
- SCNN1A (sodium channel epithelial 1 subunit alpha)
- SELENOP (selenoprotein P)
- SLC12A2 (solute carrier family 12 member 2)
- SLC39A6 (solute carrier family 39 member 6)
- SPDEF (SAM pointed domain containing ETS transcription factor)
- STAT3 (signal transducer and activator of transcription 3)
- SYT17 (synaptotagmin 17)
- TFF3 (trefoil factor 3)
- TMC5 (transmembrane channel like 5)
- TWIST1 (twist family bHLH transcription factor 1)
- TXNIP (thioredoxin interacting protein)
- WIF1 (Wnt inhibitory factor 1)
- XBP1 (X-box binding protein 1)

Down-regulated or lower (42):
- PRKCD (protein kinase C delta)
- EGR2 (early growth response 2)
- CCNA2 (cyclin A2)
- TOP2A (DNA topoisomerase II alpha)
- GLIPR1 (GLI pathogenesis related 1)
- BST2 (bone marrow stromal cell antigen 2)
- PFKP (phosphofructokinase, platelet)
- CCNB2 (cyclin B2)
- COL4A6 (collagen type IV alpha 6 chain)
- ATAD2 (ATPase family AAA domain containing 2)
- PLK1 (polo like kinase 1)
- ENC1 (ectodermal-neural cortex 1)
- CYP1B1 (cytochrome P450 family 1 subfamily B member 1)
- MYBL1 (MYB proto-oncogene like 1)
- ZMIZ1 (zinc finger MIZ-type containing 1)
- MYBL2 (MYB proto-oncogene like 2)
- CEP55 (centrosomal protein 55)
- SERPINE1 (serpin family E member 1)
- NRGN (neurogranin)
- LYZ (lysozyme)
- RRM2 (ribonucleotide reductase regulatory subunit M2)
- ODC1 (ornithine decarboxylase 1)
- ID2 (inhibitor of DNA binding 2)
- BTG3 (BTG anti-proliferation factor 3)
- DCK (deoxycytidine kinase)
- NQO1 (NAD(P)H quinone dehydrogenase 1)
- IL1RN (interleukin 1 receptor antagonist)
- CCNF (cyclin F)
- IFI44L (interferon induced protein 44 like)
- RCAN2 (regulator of calcineurin 2)
- TAGLN (transgelin)
- SLC39A14 (solute carrier family 39 member 14)
- SDC2 (syndecan 2)
- CDC42 (cell division cycle 42)
- PEA15 (proliferation and apoptosis adaptor protein 15)
- CCN2 (cellular communication network factor 2)
- FRZB (frizzled related protein)
- CCL2 (C-C motif chemokine ligand 2)
- MELK (maternal embryonic leucine zipper kinase)
- AKR1B10 (aldo-keto reductase family 1 member B10)
- NEK2 (NIMA related kinase 2)
- SMAD7 (SMAD family member 7)
